SA-96805
Homo sapiens, Enrichr library LINCS L1000 Chem Pert Consensus Sigs

Set type: genes differentially expressed after treatment with a drug or compound
Resource: https://maayanlab.cloud/sigcom-lincs/#/Download

Up-regulated or higher (248):
ABCB4, ABLIM1, ACO1, ADGRF5, ADGRL2, ALDH8A1, ALG8, ANP32A, ANXA10, AQP4, ARHGAP29, ARHGDIB, ARL6IP5, ARSJ, ASAH1, ASAP1, AZGP1, BAZ1B, BBOX1, BCAS4, BCL6, BET1, BHMT, BTG1, C1QA,
C4BPA, CA9, CACNA2D2, CALB2, CANX, CAV2, CBFB, CD19, CD22, CD59, CD72, CD79A, CD79B, CD81, CDH3, CDK14, CELSR1, CFDP1, CHI3L2, CHN1, CIT, CNN3, COL3A1, COXFA4L2, CRABP2,
CRH, CSRP2, CXCL14, CXCL6, CYB561, CYB5A, CYB5R2, CYTL1, DDAH1, DKK1, DNAJA3, DNAJB9, DNAJC10, DPYD, DPYS, DRAM1, DST, EDEM3, EFR3A, ELAVL1, ELF5, EML4, ENPEP, ENPP2, EPHA3,
ETNPPL, EZR, FABP7, FARP1, FASN, FBN2, FBP1, FCN3, FJX1, FLRT3, FLT1, FMO1, FNDC3B, FOXC1, FZD2, GAL, GALNT11, GALNT14, GAREM1, GASK1B, GATM, GJA1, GLYAT, GNA13, GNAS,
GNS, GPR37, GRB7, GSAP, GTF2I, GUCY1A1, HACD3, HBP1, HEY1, HOPX, HOXA5, HSP90AA1, HSPB1, IFITM3, IGFBP4, IPO7, IRX5, ISCU, KCTD12, KLF7, KLHDC10, KRT23, KRT7, LAMP3, LARP4,
LGMN, LGR4, LIMCH1, LMAN1, LOX, LPCAT1, LRP2, LTF, LUM, LY96, MACF1, MAP3K7CL, MAP7, MET, MEX3D, MFAP2, MGP, MREG, MRPL12, MRPS16, MS4A1, MSMO1, MTERF3, MYBPC1, MYO1B,
NDNF, NDUFB2, NEBL, NEK7, NFATC3, NHERF1, NOX4, NPIPB3, NPR3, NT5DC2, NUSAP1, OSMR, P2RX5, PAX5, PDAP1, PEG10, PGAM1, PITX1, PLAAT3, PMPCB, PNMA2, POLR2J, POSTN, POU2AF1, PPFIBP2,
PPP1R3C, PPP4R3A, PRMT1, PSG5, PSMD3, PUS7, RARRES2, RASGRP3, RETREG1, RFTN1, RGS13, RGS4, RGS5, RHOH, RIDA, RND3, RRAS2, RSU1, SCD, SCGB1A1, SCGB2A2, SELENOP, SFTPA2, SFTPB, SFTPC,
SHMT1, SLC17A3, SLC2A10, SLC2A4RG, SLC38A1, SPARC, SPG21, SPRY2, STK39, STOM, SWAP70, SYPL1, TACSTD2, TCEA2, TCN1, TESC, TGM2, TLK2, TLR4, TMED9, TMEM176A, TMEM176B, TMT1A, TNFRSF11B, TNFSF10,
TNNI1, TOR1A, TRIP6, TRMT11, TSPAN12, TTN, UGCG, UNG, USP14, UTP20, VPREB3, WASHC4, WASL, ZBTB38, ZHX2, ZNF117, ZNF195, ZNF22, ZNF277, ZNF395, ZNF43, ZNF586, ZNF83

Down-regulated or lower (246):
JCHAIN, CAB39, SORBS1, SLC26A2, RBM3, KIT, MATN2, OLFML3, MT1X, CLC, NAAA, DSP, CEACAM5, FN1, MT1F, CDCP1, SLC12A2, SLC7A7, COL6A1, CHEK1, CD4, PPIP5K2, PDZRN3, PCSK1N, MUC4,
VIL1, SLC16A5, MN1, TF, GPR183, SCG5, DENND1A, STK26, PROM1, GMPR, TPM2, SCN3A, ALB, HSD11B2, ANPEP, QPCT, CFD, GSTM3, PCP4, L1TD1, SIK1, CDC20, KDELR3, FXYD5, TMC5,
NSG1, AFF1, TGFBI, GCLC, TAP1, ITGA5, TMEM14B, GLDC, AVPI1, SEC31A, FST, PLN, SLC26A3, REG1A, ADAMTS1, SEC23A, RAP1GAP2, ADA2, ITM2A, AREG, PLA2G2A, FEZ1, MAN2B2, CD69, NT5E,
TMOD1, ACAD8, LEF1, REEP1, VCL, APOA1, PDLIM4, CDH17, GAS1, CXCL10, FBLN1, CCL8, AFP, ATF3, PSMB9, TOX3, ODC1, TUBB2A, AHSG, RNF11, PTGER4, NR4A2, GDF15, ITM2C, CCL20,
COL14A1, APOBEC3B, FECH, FZD5, COL6A2, CSRP1, DHRS2, IGFBP6, NID2, OLFM4, MYCL, LAMC2, SERPINF1, REG1B, GPM6B, XPO7, CXCL11, PHLDA2, GYG2, LSP1, GTPBP1, CLEC5A, ADGRG2, LCP1, AXL,
COLEC12, SMTN, RNF144A, ATP1B3, HPSE, SERPINB9, CYCS, BIK, CD200, SERPINB2, FCER1G, KYNU, IL10RA, CNN1, CD320, S100P, SATB2, SERINC5, CSGALNACT1, ERAP2, TNFRSF1B, SFRP1, ZC3H12A, APOD, CDH1,
S100A9, SIDT2, PALLD, SAR1A, GREM1, MT1M, AMBP, ADD3, CLEC11A, CTSK, MICAL1, APOB, MUC16, SRPX, LCN2, CTNNB1, TENT5A, ATG3, TSPAN7, NCK2, PJA1, PDZRN4, CHN2, DUSP5, JAK2,
ABCG2, PNMA1, CD99, COL16A1, NCAM1, PINLYP, SNAI2, NLRP2, IL2RG, FABP1, MFHAS1, DCT, PLEK2, PIK3CD, APOH, EGR3, PDGFRL, CES1, PRPS2, MDK, ST18, CBR3, GSDME, PIR, NID1,
JOSD1, F2RL1, CCNB1, TGFB1I1, CLIP3, KDM6A, HMOX1, NUP50, HIC2, GPA33, TRPV2, GPX2, TUBA4A, PSMB8, PRKCB, UST, CASP10, NRN1, CLGN, COL7A1, MICAL2, ID4, MAGEA3, OSR2, ABCC1,
SOCS2, HEPH, PLA2G15, PER2, FCGBP, MAGEA6, SLC2A3, KLK10, SLC30A1, NEK3, KCTD5, SLC20A1, MAGEA1, NQO1, MPRIP, IRS2, ANGPTL2, FOSB, APOA2, MMD, DUSP7
